Organism: Homo sapiens
Source: DSigDB
Evidence: expression signature from Connectivity Map microarrays

Down in HL60 cells (19):
LYST ZNF652 ADAM10 LRRC37A3 NFATC3 GUSBP9 ANP32A-IT1 CCNG2 SERPINB10 PCNX1 RREB1 LOC100653061 GUSBP3 ERLIN1 BUB1 ATM CCR2 NXT2 MINDY2

Up in HL60 cells (30):
APP ATF3 ATP2B1 CD69 CXCL2 CXCL8 DDIT3 DUSP1 DUSP2 DUSP5 DUSP8 EGR1 FOSB FOSL1 HCAR3 IL1B IL24 JUN KDM6B LOC100996756 MANF MCL1 NFIL3 PHLDA1 PPP1R15A
PTGS2 RHOB SDF2L1 SERPINB2 ZBTB10

Down in MCF7 cells (67):
- NBPF1 (NBPF member 1)
- NBPF9 (NBPF member 9)
- SETX (senataxin)
- GTF2H2B (general transcription factor IIH subunit 2B (pseudogene))
- GNL3L (G protein nucleolar 3 like)
- NBPF8 (NBPF member 8)
- PRRC2C (proline rich coiled-coil 2C)
- DCAF16 (DDB1 and CUL4 associated factor 16)
- DICER1 (dicer 1, ribonuclease III)
- ZKSCAN1 (zinc finger with KRAB and SCAN domains 1)
- CFDP1 (chromatin remodeling protein CFDP1)
- NBPF15 (NBPF member 15)
- ANKRD12 (ankyrin repeat domain 12)
- DKFZP586I1420 (uncharacterized protein DKFZp586I1420)
- SPDYE2 (speedy/RINGO cell cycle regulator family member E2)
- EIF5A (eukaryotic translation initiation factor 5A)
- MID1 (midline 1)
- N4BP2L2 (NEDD4 binding protein 2 like 2)
- SPEN (spen family transcriptional repressor)
- CEP350 (centrosomal protein 350)
- BRWD1 (bromodomain and WD repeat domain containing 1)
- ATRX (ATRX chromatin remodeler)
- ARIH1 (ariadne RBR E3 ubiquitin protein ligase 1)
- EIF2S3 (eukaryotic translation initiation factor 2 subunit gamma)
- NBPF7P (NBPF member 7, pseudogene)
- MAGI1 (membrane associated guanylate kinase, WW and PDZ domain containing 1)
- ATXN7L3B (ataxin 7 like 3B)
- NPIPB11 (nuclear pore complex interacting protein family member B11)
- BBX (BBX high mobility group box domain containing)
- NBPF11 (NBPF member 11)
- SAXO6 (stabilizer of axonemal microtubules 6)
- NBPF14 (NBPF member 14)
- TRMT2B (tRNA methyltransferase 2B)
- MBD5 (methyl-CpG binding domain protein 5)
- MARF1 (meiosis regulator and mRNA stability factor 1)
- DCAF7 (DDB1 and CUL4 associated factor 7)
- SLC11A2 (solute carrier family 11 member 2)
- NFIB (nuclear factor I B)
- ATP2B1 (ATPase plasma membrane Ca2+ transporting 1)
- NPIPB4 (nuclear pore complex interacting protein family member B4)
- TCAF1 (TRPM8 channel associated factor 1)
- CDK19 (cyclin dependent kinase 19)
- TBL1X (transducin beta like 1 X-linked)
- EDEM3 (ER degradation enhancing alpha-mannosidase like protein 3)
- NBPF12 (NBPF member 12)
- FUT9 (fucosyltransferase 9)
- USP10 (ubiquitin specific peptidase 10)
- NPIPB3 (nuclear pore complex interacting protein family member B3)
- MTMR9 (myotubularin related protein 9)
- RAB22A (RAB22A, member RAS oncogene family)
- NFAT5 (nuclear factor of activated T cells 5)
- IGF1R (insulin like growth factor 1 receptor)
- LOC613037
- USP34 (ubiquitin specific peptidase 34)
- KMT2A (lysine methyltransferase 2A)
- RSBN1 (round spermatid basic protein 1)
- MTCL2 (microtubule crosslinking factor 2)
- NCALD (neurocalcin delta)
- NPIPB5 (nuclear pore complex interacting protein family member B5)
- RANBP2 (RAN binding protein 2)
- HELLS (helicase, lymphoid specific)
- POLQ (DNA polymerase theta)
- PKP4 (plakophilin 4)
- MZT2B (mitotic spindle organizing protein 2B)
- NBPF10 (NBPF member 10)
- SLC5A3 (solute carrier family 5 member 3)
- PIAS1 (protein inhibitor of activated STAT 1)

Up in MCF7 cells (36):
- ADM (adrenomedullin)
- AKIP1 (A-kinase interacting protein 1)
- ATF3 (activating transcription factor 3)
- BHLHE40 (basic helix-loop-helix family member e40)
- CCN1 (cellular communication network factor 1)
- CYP1A1 (cytochrome P450 family 1 subfamily A member 1)
- CYP1B1 (cytochrome P450 family 1 subfamily B member 1)
- DDIT3 (DNA damage inducible transcript 3)
- DUSP1 (dual specificity phosphatase 1)
- EGR1 (early growth response 1)
- FOSL1 (FOS like 1, AP-1 transcription factor subunit)
- GADD45A (growth arrest and DNA damage inducible alpha)
- GADD45B (growth arrest and DNA damage inducible beta)
- GADD45G (growth arrest and DNA damage inducible gamma)
- GDF15 (growth differentiation factor 15)
- HMOX1 (heme oxygenase 1)
- HNRNPA1 (heterogeneous nuclear ribonucleoprotein A1)
- HSPA6 (heat shock protein family A (Hsp70) member 6)
- IER5 (immediate early response 5)
- JUN (Jun proto-oncogene, AP-1 transcription factor subunit)
- KLF6 (KLF transcription factor 6)
- LOC100996756 (uncharacterized LOC100996756)
- MAFF (MAF bZIP transcription factor F)
- NACA (nascent polypeptide associated complex subunit alpha)
- NUAK2 (NUAK family kinase 2)
- OSGIN1 (oxidative stress induced growth inhibitor 1)
- PHLDA1 (pleckstrin homology like domain family A member 1)
- PMAIP1 (phorbol-12-myristate-13-acetate-induced protein 1)
- PPP1R15A (protein phosphatase 1 regulatory subunit 15A)
- RGS2 (regulator of G protein signaling 2)
- RND1 (Rho family GTPase 1)
- RPL37A (ribosomal protein L37a)
- S100A7 (S100 calcium binding protein A7)
- S100A8 (S100 calcium binding protein A8)
- TIPARP (TCDD inducible poly(ADP-ribose) polymerase)
- TNFAIP3 (TNF alpha induced protein 3)

Down in PC3 cells (535):
KLHL18 PKNOX1 SLC4A7 RPL14 MID1 CTDSP2 CAMSAP1 DPYSL3 C2orf42 KIF5B DND1 ISL1 COX5B TBCC ZNF180 AGA HIBCH PHACTR2 LSM5 NMT2 ZNF226 ZNF432 SUZ12P1 SMARCA2 WNT5A
YIPF6 DHRS11 HOXA1 MEX3D HDGFL3 SS18 FAM169A CEP43 NKAPD1 RUFY3 RPL31 EEF1AKMT3 RAB23 MORC2 ETNK1 STX6 ALG13 IL11RA LRBA APAF1 TSPYL2 AKAP11 GJA9-MYCBP EFNB3 GIN1
STK17A ELOVL6 ABCC10 GABBR1 BRIP1 YTHDC2 ZNF189 METTL3 DCAF11 TCF3 CARD8 TGIF2 KANSL2 SIDT2 CLIP4 ZCCHC2 KDM5B EIF4A1 RAP2C PBX1 TRIM32 API5 CEP68 WDFY3 MPZL2
NCOA3 PIK3C2B FZD8 COX20 TIA1 DHX29 NPAT MRPS30 PRRC2C EPHB3 DBT RAD51D NCKAP1 HOXA11 SPRY4 ENOSF1 CCNE2 LCMT2 ITPR2 GPRASP1 TBL1X MTMR9 ANOS1 WT1 ATM
ELF2 PGRMC2 RAB27A ASAP1-IT1 RNF121 USP46 C6orf120 MPZL1 OR7E14P EIF5 INSIG2 MKI67 CEP350 TRMT1L NCOR1 STARD13 ERAP1 ATP6V0E1 NUDT4 ACOX3 ZNF576 LDLRAP1 MAT2A HSPA2 TBXA2R
ZNF589 DDX31 MEF2A CDC7 SNORD10 DLG5 LRRC8B ENO1 SHROOM2 PEX11A DUSP4 STOML1 EEF1E1 SALL2 RB1 TRIM2 SUZ12 TYW2 ZBTB24 MAP3K9 LETM1 UBR2 ZNF124 MID2 PER2
C10orf88 SPRING1 G0S2 RNF38 DLEU2 DIXDC1 SMARCD2 SAXO6 GRK5 ZC3HAV1 SAMM50 ZBTB44 PRR5 OSTM1 TOB2 EML4 RUNX1 P2RY2 GABBR2 CASP8 UTP14C LONP2 JADE2 PEX3 MAGEH1
ZSWIM8-AS1 HYMAI PEX12 THAP1 EXOSC2 H3C10 EPM2AIP1 CEP76 SH2B2 SSX2IP MINDY2 SNORA48 PCLO BEX1 SRGAP2 SNORD45C HEY1 ELAVL2 GCA HECTD4 MRTFB MTO1 LGR4 SLC5A3 PEG3
CLASP2 SIPA1L1 ZKSCAN4 DUSP22 TACC2 GRAMD1B DNAJC16 CENPN ZNF200 MCM9 RGL1 PARD3 NEIL3 PASK CRYBG1 IFRD1 ENGASE USP15 DLG1 PRP4K YLPM1 ARB2A AGGF1 SETD1B ATG5
PRKY ERI2 LIMK2 ZSCAN32 TBCCD1 CDC14B FAM8A1 TTLL5 IRF9 TGOLN2 TFAP2A CUL3 VPS13A ZNF623 TTC28 RBM4B TSTD2 CENPF SERTAD3 NOVA1 SNAPC3 IFT81 SNORD45A MSRA REV3L
USP12 NFYB HTT AGL EPB41L4B PPP1R10 EOGT ADCK2 RC3H2 JRKL EGLN1 RIOX1 BLVRA EIF5B FBXO5 MYCBP WASF3 MCM10 KRIT1 HS2ST1 TMEM186 INTS5 DIDO1 ARMC8 CASD1
ELL3 RNF41 ADAT1 SNORD45B PTPRE MBD4 ZNF551 PHTF1 CEP192 NXPE3 MIA3 MIR22 IFIT1 RPS11 URB1 CDC42EP3 HDAC4 MEIS2 FZD3 RABGGTB XPA TTLL4 ITPKB SSPN EFNA5
ZNF112 RAB4A ENPP4 ACOX1 URI1 RSBN1 TRMT2B LOC100507577 ZNF696 USP34 CDK19 EDRF1 CINP MAP7 SETD4 DIP2C PDCD6 EXPH5 ANKMY2 METTL4 KDM2A KIAA0485 NCOA2 WBP4 ZMYM1
PGK1 GSAP TRAK2 ANKLE2 LPAR6 RANBP6 ALMS1 SCAMP1 EFEMP1 EDEM3 DNA2 TWF1 LOC100506403 CSTF2T UTP18 TTC17 ZC3H14 TNIK ZNF473 DPY19L2P2 LOC100996724 ZFC3H1 SPHAR DLG3 SPAST
MPHOSPH9 GATA3 FXYD3 SRGAP2D MBD5 TSFM GPR107 CXCL6 ARPIN-AP3S2 H3-3A VAMP1 TSPYL4 RNASEH2B MAN1A2 SURF1 SEC23IP IVNS1ABP CPD XK TANK DOCK4 EIF4ENIF1 TTBK2 TMEM70 HOXA10
NEBL OGFOD2 PHTF2 PICALM PRUNE1 ZNF107 HOXA5 CCP110 SATB2 SNORA67 FAM13A ZNF264 BHLHE41 FZD5 SLC9D1 VEGFA BICD2 PDE4DIP ZNF236 TRIB2 CXADR HSPA1A MTF2 MIR22HG NAP1L3
MBTPS2 MANEA IFIT5 VDAC3 TNFRSF11A RNF14 SNX24 AKR1C1 PLEKHA5 PREPL TMEM63A CYP26B1 PIAS1 JAM3 MRS2 DRC9 SF1 LOC100996761 MICALL1 SPAG16 RNF170 EEA1 PPM1B BCL11A ATAD2B
SGPP1 ZMYND11 TOGARAM1 ITSN2 ZNF764 SLTM ANKRA2 EPN3 OSBPL11 MZF1 PJA2 GRSF1 SRD5A1 SPRY1 ALDH3A2 JADE1 TRIM38 MTCL1 PLAGL2 IRS1 TRIM66 MIEF1 AHI1 IL1B BTRC
CHD9 ARHGAP11A STX2 RIPPLY3 STRN3 NUCKS1 CLCN3 E2F8 MRPS12 NACC2 TSPAN9 GPSM2 TMOD1 CBR3 RBM12B KPNA1 STYK1 NCBP3 PRMT2IP MEF2C ATP6V0A2 FANCF ARRB1 HILPDA MTCL2
FUT4 CHRNA5 SFPQ SLC35D1 CERK NECTIN3 VASH2 FECH SETX WDHD1 NAV3 NHLRC2 SLK TUT7 TAF9B MSRB2 HSPA1B INTS6 ZNF211 KMT5B FBXO3 EEF1D POLR1HASP FAM13B TCF4
TTF2 SUOX SLC25A14 EXOC2 WDR5B PTER ZNF45 KLF11 PRKX TMCO6 NASP SGMS1 CHST15 NAB1 ANKRD12 ZNF239 HCFC2 SOCS5 KIFC1 DLEU2L STC1 FPGT AP3S2 HPGD RFC3
PDK3 SRBD1 CLGN SPART GET1 TBC1D2B TMEM168 PCGF2 LINC00339 IGF2BP3

Up in PC3 cells (433):
AAK1, ABAT, ABCC6, ABCC8, ABL2, ABO, ACTL6B, ADAMTS2, ADAMTS8, ADCY8, ADGB, AFDN, AFF3, AGER, ALDOAP2, ALDOB, ALOX5, ALPI, ALPP, ANK1, ANKRD53, APOB, APOC2, APOC3, APOC4,
APOC4-APOC2, APOH, ARHGDIA, ASAH1, ASCL1, ATF3, ATF5, ATF6B, ATP1A2, ATP1B4, ATP5F1C, ATP6AP2, ATXN3L, AZGP1, B4GALT1, BAZ1B, BCL2L1, BFSP1, BHLHE40, BMP7, BMP8A, BMPR1B, BPY2, BRDT, BRINP1,
BTF3P11, BTN3A3, CACNA1G, CALR, CALY, CARM1, CASP1, CASS4, CC2D1A, CCAR2, CCKAR, CCL2, CCL5, CCN1, CCN6, CD1D, CD6, CD84, CDKL2, CDKL5, CEACAM7, CELSR1, CHI3L1, CHI3L2, CIRSR,
CKM, CLCNKA, CLCNKB, CLEC10A, CNOT3, COL6A1, COMP, CPN2, CR1, CRLF1, CSF1, CSHL1, CSN3, CST2, CWH43, CXCR5, CYP2U1, CYP4F2, CYP4F3, CYSLTR1, DKKL1, DLGAP1, DMP1, DOCK2, DSPP,
DUSP1, DUSP5, DUX1, DUX3, DUX4, DUX4L2, DUX4L3, DUX4L4, DUX4L5, DUX4L6, DUX4L7, DUX4L8, DUX5, EBF2, EFCC1, ELK3, ELOA2, EMX1, ENPEP, ENTREP2, EPB41, EPHA3, ETV2, F7, FABP7,
FAM149A, FCAR, FCER2, FCGR2B, FCN2, FEZF2, FGF20, FGF8, FGFR2, FKBP8, FLT3LG, FOXP3, FRMD4B, FYB1, GABRA3, GADD45A, GADD45B, GAS1, GBP1, GJA8, GNAL, GNRH1, GP2, GRIA3, GRM8,
GUCA2A, GYPC, H1-5, HAB1, HAMP, HGFAC, HMGA1, HMGB1P17, HOXA7, HOXB3, HOXB8, HOXD10, HOXD13, HPD, HPR, HTR7, IGH, IGHA1, IGHG1, IGHM, IGHV3-23, IGHV4-31, IGLV1-44, IKZF1, IL17B,
IL1RN, IL37, IL4, IL5, IL6R, ITGA2B, ITGAL, ITGB3, ITGB4, JUN, JUND, JUP, KCNB2, KCND3, KCNH6, KCNJ13, KCNK13, KCNQ1, KCNQ1OT1, KCNQ4, KHDRBS2, KIF1A, KLF1, KLF6, KLHL24,
KLK3, KMT2D, KRT14, KRT17, KRT20, KRT23, KRT8P17, KYNU, LAMA4, LCE2B, LEP, LILRB2, LILRB4, LIN7A, LOC100505498, LOC100507630, LOC100996724, LOC100996761, LOC202181, LOC57399, LOC643733, LOC653513, LPAL2, LRTM1, LY6D,
LY9, LZTS1, MAB21L2, MAF, MAGI2, MAP1A, MAP2K7, MAPK11, MAPRE3, MDM2, MECP2, MED6, MEOX2, MEP1B, MIR622, MKRN1, MLLT10P1, MMP16, MPIG6B, MRE11, MS4A2, MSMB, MTMR3, MTSS1, MUC5AC,
MUC5B, MYC, MYH1, MYH11, MYH13, MYH3, MYH4, MYH6, MYH7, MYL10, MYO7A, NACA, NAG18, NAT8, NAT8B, NCR1, NECTIN1, NEUROG1, NEUROG2, NHERF2, NHLH2, NLGN1, NMUR1, NPAS1, NRG1,
NRP2, NRXN3, NTRK3, ORM1, ORM2, OTOF, PABPC1P1, PADI4, PAX8, PBOV1, PBRM1, PDE3B, PDE4DIP, PDE6C, PDIA2, PDLIM5, PDX1, PHF2, PHF7, PHLDA1, PKD2L2, PLCB1, PLK4, PMAIP1, PML,
PMS2P4, POGZ, POU3F3, POU6F2, PPARA, PPDPF, PPEF1, PPFIA2, PPFIBP1, PPP1R15A, PPP1R3A, PRB1, PRB4, PRDM12, PSD4, PTGER3, PTPRC, PVALB, RAB11B, RAB27B, RAB2A, RABEP1, RASA3, RASSF9, RBPMS,
RGS12, RHCG, RIMS2, RNASE1, RND3, RNF19B, RPL23AP22, RPS6, RREB1, S100A1, S100A8, SAGE1, SASH3, SBNO2, SCT, SERINC2, SERPINA1, SF3A1, SFRP1, SGCA, SIGLEC8, SIX3, SKIL, SLC11A1, SLC16A6,
SLC30A1, SMARCE1P2, SMOX, SMR3B, SMURF1, SOX14, SOX2, SOX5P1, SPAG8, SPANXB1, SPANXC, SPANXD, SPATA1, SPATA31A1, SPATA31A3, SPATA31A5, SPATA31A6, SPATA31A7, SPATA31C2, SPI1, SPRR1A, SPRR2B, SPRY2, SPSB1, SSTR2,
SSX1, SSX4, SSX4B, ST14, ST8SIA3, SVEP1, SYT5, TACR1, TARP, TCIM, TCL6, TEF, TEKT2, TF, TFAP2B, TFPI, TIGD6, TIMM17A, TJP3, TLX2, TMPRSS4, TNFAIP3, TNNC1, TNNI2, TNNT2,
TNNT3, TNP1, TNP2, TNS1, TRIM15, TRO, TRPM1, TSR3, TSSK2, TTC12, TTLL1, UCP3, UTF1, UTP14A, VDAC1, VNN1, VSNL1, WIZ, XAGE1B, XCL1, XYLB, YWHAE, ZC3H7B, ZFP36L1, ZNF155,
ZNF257, ZNF440, ZNF451, ZNF780B, ZNF81, ZNRF4, ZPR1P1, ZYX

Compound: primaquine
